Gene set: Cortex RNA M1 Module (Turquoise) PMID26900923
Species: Mus musculus
Database: Enrichr library HDSigDB Mouse 2021
Study: PMID:26900923
Set type: gene signatures collected for Huntington's disease research
Resource: https://www.hdinhd.org/

Genes (922):
Pno1, Wasf1, Gmcl1, Stambp, Csde1, Cyrib, Sdhaf4, Srsf1, Abi1, Fyttd1, Mllt11, Ogfrl1, Prkaca, Sertm1, Ttc27, Ppp2r2d, Ywhae, Cct8, Mapre1, Hibadh, Napg, Ap3s1, Cdk17, Mat2b, Ppil4,
Skp1, Fgf13, Khdrbs1, Zfp91, Syncrip, Arhgap15, Ncald, Pphln1, Tmem168, Tmem59, Ppid, Msl2, Ghitm, Shoc2, Fbxo22, Dr1, Rab14, Anapc4, Ireb2, Hnmt, Lrrc28, Ikzf5, Stx12, Fastkd1, Eif4e,
Rpe, Pcna, Dram2, Nell1, Dnaja1, Idh3a, Gabra3, Btbd1, Prkar2b, Rab2a, Osbpl2, Gphn, Sec62, Txnl1, St13, Eef1e1, Tex30, Actr6, Arl6, Ppp2r5c, Sdhaf3, Armc1, Fbxo9, Gin1, Hsp90aa1,
Sybu, Cmpk1, Serp1, Hs3st4, Scamp1, Psmd14, Canx, Tank, Bbip1, Zxdb, Ppp2r2a, Naa15, Mtif2, Polr3k, Ube2e3, Atp6v1e1, Thumpd1, Sdha, Ankrd46, Hnrnpu, Rnf145, Pcnp, Sar1b, Calm2, Serpini1,
Ube2e1, Fam185a, Rab1a, Zc3h15, Ppp2r3c, Stx7, Ddx5, Acat1, Rnf11, Eif4a2, Senp2, Socs5, Fkbp3, Plaa, Cnih1, Rab5a, Suco, Golph3l, Vopp1, Zcchc10, Mrpl47, C1galt1c1, Rnf2, Purb, Mcfd2,
Sub1, Leprotl1, Mtpap, Vps41, Azin1, Kdm1a, Gabra5, Tceal8, Lrp11, Fam133b, Septin6, Cert1, Actr2, Tmem161b, Wbp4, Ube2a, Psmd10, Uba3, Lmbr1, Trnt1, Mgat4c, Vps29, Rundc3b, Tusc3, Rnf139,
Hspa4, Anp32a, Abhd10, Krr1, Cggbp1, Upf3b, Cldnd1, Slc33a1, Ran, Stradb, Bbs4, Enpp5, Dck, Ube2q2, Bzw1, Elmod1, Nrsn1, Otud6b, Cacybp, Eapp, Mrpl50, Zfand5, Nae1, Tmeff1, Kbtbd7,
Dkc1, Dhx36, Pgk1, Tm9sf2, Slc9a6, Miga1, Rragc, Plppr5, Them4, Vcp, Araf, Qrich1, Rnf227, Exoc3, Ranbp6, Spcs1, B3galnt1, Ptges3, Atp6v1c1, Psma6, Npepps, Pa2g4, Mrpl1, Emc7, Tapt1,
Clns1a, Ciao1, Ccdc126, Pigk, Psmd12, Nemf, Hnrnpd, Tmx2, Cdc50a, Lgi1, Armc8, Uchl5, Sumo1, Paip2, Paip1, Rpp14, Rbm39, Golt1b, Phyhipl, Kifap3, Chp1, Crk, Mrpl3, Paics, Mindy3,
Kpna4, Isca1, Osgin2, Septin2, Rsl1d1, Srp72, Ubl3, Acbd5, Abhd13, Armcx1, Zik1, Wdr12, Tstd3, Lsm8, Bcap29, Fuca2, Rab12, Tcea1, Blmh, Ergic2, Mapk8, Cstf3, Arl14ep, Aig1, Slc25a16,
Hspa9, Ppp4r3b, Rap1a, Bmi1, Clcn3, Cd200, Snx6, Tmem87b, Fbxw2, Svip, Tax1bp1, Lyrm4, Pitpna, Fgf12, Tceal1, Larp4, Commd10, Nkain2, Ube2g1, Npm1, C1d, Tspyl1, Gsr, Arl1, Lin7c,
Psmb7, Ypel5, Chmp1b, Mzt1, Lypla1, Tigd2, Eloc, Actr3b, Hnrnpr, Gng10, Ywhah, Dstn, Abcd3, Tmem230, Rfk, Fbxo45, Ift74, Ubxn8, Nptn, Pgam5, Vps26a, Ssbp2, Gpbp1, Mterf3, Asnsd1,
Nip7, Ddx1, Eif3m, Ppp1cb, Cacul1, Uso1, Snx2, Cops2, Cops4, Tspan6, Atf2, Lrrc49, Cbx3, Arl8b, Iqcb1, Cebpg, Necap1, Atg3, Arl6ip5, Hspa14, Cisd2, Uchl3, Mrpl35, Gla, Ndufv2,
Armcx2, Mcf2, Kif2a, Taf9, Fez1, Atp1b1, Rbbp7, Ankmy2, Rpp30, Ppp2r2b, Matr3, Strap, Lyrm7, Spats2l, Seh1l, Mrpl21, Dcun1d1, Exosc9, Psma3, Thumpd3, Capza2, Arl6ip1, Suclg1, Ccdc25, Pdhx,
Tram1l1, Pdcd4, Tmem126a, Tmx1, Fbxo11, Hsd17b12, Rab39b, Tdp2, Tmem35a, Ngly1, Hdgfl3, Nxph1, Naa50, Trappc6b, Sucla2, Cmas, Sri, Mrps14, Pkia, Efna5, Slc25a14, Tmco1, Vdac1, Sdc2, Ube2j1,
Uqcrc2, Vps35, Pex13, Ttc19, Bnip3, Vps26b, Chmp3, Metap2, Klhl2, Armcx3, Chac2, Twf1, Plaat1, Rabggtb, Mtx2, Dynlt3, Fundc2, Cd164, Snca, Asns, Sms, Dazap2, Nol11, Psma4, Higd1a,
Chmp2b, Ndrg3, Snx5, Sh3bgrl, Sec22b, Cep43, Naf1, Rbx1, Cul3, Phf6, Stam, Dph3, Fbxo3, Reep1, Dcaf6, Ndfip2, Ccz1, Naa20, Chmp5, Vps4b, Serbp1, Rtcb, Morf4l1, Anp32b, Cdc42,
Acsl5, Slc71a2, Ube2n, Snx25, Herpud2, Ptp4a2, Kpna3, Vxn, Gpkow, Tpp2, Mff, Abi2, Rab5b, Nampt, Eif2s1, Ptbp2, Tyw5, Hnrnpk, Drg1, Insig2, Mtap, Rpf2, Nudcd1, Gykl1, Odr4,
Rab10, Tmem128, Mtpn, Tcp1, Vps45, Rnf115, Ppp3r1, Tmem68, Ubl4a, Ift25, Mrps31, Ublcp1, Ppp2cb, Polr3f, Hmgb3, Umad1, Immt, Cfl2, Pomk, Actr10, Exoc5, Ccdc32, Klhl12, Ptp4a1, Ccng2,
Kifbp, Olfm3, Gabpb1, Psmc6, Dld, Suz12, Spin1, Sec23a, Mpv17l, Wtap, Serinc1, Orc5, Prkar1a, Cept1, Ccnc, Txndc9, Nkiras1, Gng2, Gspt1, Amn1, Nifk, Lancl1, Ube2w, St8sia3, Tmem135,
U2surp, Dcph1, Kbtbd4, Ell2, B4galt6, Ndfip1, Set, Usp33, Nsa2, Arf1, Tmed5, Snw1, Vdac3, Plekhb2, Calu, Ube2v2, Kras, Kcnip4, Pfn2, Epc2, Slc35f1, Ift81, Impa1, Rspo2, Oxct1,
Hnrnpa3, Rab3b, Dnajc15, Otulinl, Dnaja2, Glod4, Vbp1, Ufsp2, Slc35e3, Tmeff2, Gnpda2, Dpp10, Cibar1, Slc30a9, Tmem167b, Yipf5, Cstf2t, Rap2b, Etf1, Maco1, Ociad1, Rheb, Cnrip1, Ccdc47, Rgs7,
Nudt4, Dync1li1, Ufm1, Usp14, Fbxo25, Dmac2l, Rab27b, Acyp2, Dnajc7, Vstm2a, Elavl1, Pip4k2a, Rac1, Ndufs1, Atp6v1b2, Rala, Wdr37, Rgs17, Ramacl, Csnk1g3, Tsn, Naa30, Med21, Rnf14, Alg2,
Mpped2, Nfib, Tle4, Plrg1, Tbc1d15, Rnf34, Vapa, Ostm1, Nsg1, Rhot1, Rab11a, Ddx52, Pdha1, Tmem50b, Rragb, Hdac2, Bend6, Snx10, Nus1, Usp1, Rad23b, Tiprl, Abraxas2, Ssr3, Uap1,
Gpr85, Rbbp9, Tmed10, Trhr, Zdhhc13, Ube2e2, Htatsf1, Atxn7l3b, Yaf2, Tigar, Emc2, Dcun1d5, Pcmt1, Hccs, Rap2c, Bag4, Zc4h2, Fam20b, Hmox2, Rtn1, Pls3, Slc25a46, Rps15a, Acp1, Epdr1,
Vsnl1, Denr, Kcnab1, Cript, Gon7, Aasdhppt, Tspan13, Rtn4, Wdr75, Rsrc2, Ctnnb1, Cops5, Grsf1, Opcml, Tmem33, Pip4p2, Taf9b, Sar1a, Ptcd2, Hdhd2, Adam10, Mob4, Rbbp4, Nanos1, Yme1l1,
Arcn1, Orc2, Ppp1r14c, Ube2d1, Calb1, Rfwd3, Ralyl, Nxt2, Tasp1, Scoc, Mrps2, Jkamp, Atp6v1a, Mal2, Thoc7, Ier3ip1, Lonp2, Slu7, Pafah1b1, Qtman, Memo1, Gmfb, Mmd, Crbn, Retreg1,
Ubqln1, Ube2k, Cbfb, Mdh1, Map2k4, Hnrnpc, Rab18, Dcaf13, Atad1, Cryzl1, Rnf146, Commd6, Syap1, Ccdc148, Gnb1, Ubr7, Itfg1, Spcs2, Gdap1, Cul5, Strn3, Nap1l3, Tfam, Srp9, Mcts1,
Mrpl45, Ugp2, Fundc1, Rab21, Ppp4r2, Crls1, Tmx4, Rad21, Fgfr1op2, Ndufs4, Dync2li1, Rabif, Coa5, Tceal9, Fam3c, Ppp2ca, Cct2, Dnm1l, Kif3a, Stmn2, Faim, Smc6, Atxn10, Ywhab, Tug1,
Fam98b, Abce1, Pgrmc2, Uqcc1, Rab6a, Dnaja3, Stard3nl, Thap12, Cdc123, Srek1ip1, Dnajb9, Ap3m1, Prdx3, Copb1, Elp3, Nap1l2, Cnr1, Dner, Mrpl19, Atp6v1d, Asph, Ttc33, Ik, Rbm8a2, Nmnat2,
Reep5, Pdcl, Ldb2, Atp6ap2, Gdpd1, Top2b, Cep19, Vmp1, M6pr, Trmt10c, Hnrnpab, Tm2d1, Rab8b, Gnai1, Klhl9, Khdrbs3, Gtf2b, Cops3, Psmc2, Psip1, Tmx3, Larp7-ps, Dctn5, Lypd6b, Eid1,
Pcp4, Cadm1, Cnbp, Caprin1, Vma21, Dctn4, Scg2, Mak16, Lsm12, Gpm6a, Norad, Prps1, Commd8, Selenok, Ppa1, Snrpd1, Psmc1, Sumf1, Sfr1, Copb2, Ola1, Gdi2, Ppp3cb, Atp6v1h, Nono,
Vps54, Pcnx4, Ywhaq, Lcmt1, Sacm1l, Blzf1, Stk39, Timm17a, Dennd6a, Wdr82, Glrb, Rbm7, Slc35a5, Tm9sf3, Klhdc2, Rnf138rt1, Cnot7, Smim10l1, Tpd52, Cul2, Hat1, Nfyb, Yipf4, Ube2d3, Cab39,
Sav1, Ccnh, Hikeshi, Ptcd3, Vamp4, Rnf168, Hspd1, Pmpcb, G3bp2, Tmf1, Sgpp1, Tmem60, Jazf1, Nmd3, Nudt10, Rab28, Rdh14, Uba2, Ilf2, Nucleolin, Elmod2, Anp32e, Snrpd3, Actr3, Tmed7,
Ggct, Tbpl1, Arf4, Morf4l2, Tmem248, Immp1l, Psma1, Tpgs2, Tmem65, Ephx4, Pdhb, Marchf5, Sdcbp, Grb2, Kctd4, Casd1, Spryd7, Sccpdh, Ndufaf1, Snx16, Ormdl1, Eif4g2, Csnk2a1, Ssb, Fastkd3,
Pdcd10, Smu1, Dpm1, Hgsnat, Cap1, Nap1l1, Septin7, Impact, Api5, Pafah1b2, Camk2d, Gca, Pcmtd2, Ugcg, Tmem183a, Zrsr2-ps1, Arfip1, Arrdc4, Trappc2b, Bnip3l, Cul1, Pnpla8, Tmem263, Psma2, Hsf2,
Nol8, Rpl15, Hnrnph2, Cct6a, Wac, Eif3e, Rtn3, Ndufaf7, Cdc16, Tmem9b, Vta1, Hmgb1, Syt11, Brcc3, Ppm1b, Tmem70, Extl2, Syn2, Btbd10, Mmgt1, Nbn, Vdac2
